Silenced gene: MTRF1
Species: Homo sapiens
Database: CM4AI KOLF21J CRISPRi Gene Perturbation Atlas, Harmonizome

Up-regulated genes (245):
A1CF, AANAT, ABCA12, ABCG5, ACKR3, ACSM1, ADAMTS4, ADGRF4, AGR2, AGR3, ALDH3A1, ANKRD30B, APOL2, ARF1, ARGFX, ARHGAP40, ASB1, ASCL2, ATP6V0A1, AWAT2, BEAN1, BMAL2, BTNL8, BTNL9, C11orf16,
C12orf76, C19orf73, C20orf204, C7, C8orf48, CA6, CALY, CCT7, CD82, CENPU, CFAP99, CFP, CHCHD3, CHMP1B, CHTF8, CIITA, CIMAP2, CLDN24, CLDN34, CLNK, COASY, CSTL1, CX3CR1, CXCL2, CYP17A1,
CYP3A4, CYP7B1, DLGAP4, DNAAF8, DNAJC5G, DRC4, DUSP29, EDAR, EFCAB12, ELAPOR1, ENTHD1, ENY2, ERICH6B, EXOC5, FAIM2, FBXO47, FCMR, FILIP1L, FKBP2, FMO3, FMOD, FNDC7, GATA1, GFAP, GFY,
GGCX, GGT6, GIMAP4, GLUL, GNG10, GSTT4, GYS2, H2BC13, HAPLN2, HIGD1C, HLA-DQA1, HMOX1, HPGDS, HRH1, HSD17B13, HTR3E, IER2, IER5L, IFIH1, IFT52, IL12RB1, IL22RA1, IL33, INSL6, ITIH6,
KCNF1, KCNJ1, KCTD1, KDELR2, KIAA1755, KIF3A, KIF5B, KLC3, KLHL8, KLK12, LAMP5, LARS1, LDB1, LEAP2, LEF1, LIF, LILRB3, LILRB5, LRRC43, LRRC72, LRRC73, LRRIQ4, LSM14A, LY6H, LYRM7,
MCRIP2, MEAF6, MFAP4, MGARP, MICA, MIGA2, MNX1, MS4A6E, MSC, MUC5B, MYF6, MYH7B, MYRFL, NAP1L1, NAP1L3, NEU4, NGB, NGEF, NMBR, NMUR1, NPIPA5, NPIPB8, NUBP1, NUDT15, NUDT6,
OPLAH, OR2AG2, OR2D2, OR51M1, OR52H1, OVOL3, PADI1, PCDHGA7, PCDHGB1, PDE7B, PDIA2, PDZD11, PENK, PJA2, PLEKHH2, PLGLB1, PLPP4, PNMA6F, PNPLA1, POF1B, POLR2H, POU3F3, PRPF40B, PRR18, PTCRA,
PTGES, RAB11A, RANGAP1, RBM24, RIBC2, RIMS3, RLN2, RPP25, RPS25, RPS6KB1, RSPO1, RXRG, SAAL1, SCAMP5, SDC4, SERPINB2, SFN, SIGLECL1, SLC17A7, SLC29A2, SLC46A1, SLC46A3, SLC4A7, SLPI, SMCP,
SNAPC2, SP7, SPACA5, SPACA9, SPHKAP, SPRR2F, SRSF9, ST18, SV2B, SYT14, SYT5, TADA2B, TAPBPL, TCHH, TDRD9, TENT5D, TGM7, TM4SF20, TM4SF5, TMIE, TMSB4X, TNFRSF18, TNFSF15, TNIP3, TNS4,
TRIM14, TRIM55, UBE2QL1, UPK3A, VAX2, VN1R1, VSIR, WFDC10A, WNT16, XRCC1, ZAP70, ZAR1L, ZCCHC14, ZNF124, ZNF292, ZNF324, ZNF467, ZNF470, ZNF831, ZP2
